Organism: Homo sapiens
Source: Harmonizome dataset LINCS L1000 CMAP CRISPR Knockout Consensus Signatures
Set type: gene perturbation
Association: gene-gene associations by differential expression of gene A following perturbation of gene B
Measurement: gene expression by L1000 assay

Increased expression (250):
CHP1, SRC, IL6ST, LGALS13, SIRT3, CTNNAL1, HOXC6, ENC1, CDCA4, NUDT11, CXCL5, PRR7, CCL20, FLRT3, SPINK1, TM4SF4, CYP1B1, XIC, RELB, EREG, AKR1B10, FBXO11, HNRNPA0, CD1B, IGFBP1,
DAPK1, ZBTB10, MT1E, MEF2C, ABCC3, SCRG1, IL1RAP, SLC7A11, CDC42, SCAMP1, STEAP1, TYRP1, KLF10, CPS1, CXCL8, TM4SF1, FN1, PENK, SOAT1, SPAG9, FUCA1, PTPRE, UBE2D1, NFAT5, B4GALT6,
ANXA10, GNA13, DNAJC3, SERPINA3, OSMR, TNC, SMAD5, ITGB3, PRKCB, FKBP14, CTSZ, HOXC10, CYP3A5, PRKAA1, AP1S1, DKK1, SCN3A, HOMER1, REG1A, BCL3, TCF7, CLDN1, LAMC1, HSPA1A, ENDOD1,
CTH, GASK1B, PTP4A1, VCAN, ETFB, CPD, DBN1, MMP7, EGR2, SLC3A1, CXCL2, GUCY1B1, PRNP, FGA, MRTFB, TNFRSF10B, GCNT3, MIR22HG, CHD1, RNF141, PRAME, JAM3, HAL, FGB, CCDC6,
PSD3, ATP2B1, NLRP2, SLC16A4, PAQR3, GSTM3, HIPK3, BIRC3, CDH2, CD69, PTPN2, VNN1, PRKCA, ERBIN, AFF4, NRIP3, CHI3L2, CTBS, CHIC2, CYP2C18, KIF3A, IDS, MMP16, SUSD5, SCARB2,
PMAIP1, ACSL1, COPS8, REST, CXCL3, AREG, CAV2, LOXL2, CEMIP, F2RL1, CCNI, GOLT1B, SLC16A7, BICC1, SLC2A3, GLS, G0S2, PNMA1, PGGHG, GSPT2, TMEM38B, FXYD2, CXCL13, CDK5R1, IFT57,
B4GALT1, CD1E, PELI2, TAF15, CTTN, DPYD, EFEMP1, NME5, ARHGAP32, NELL1, RAB11FIP1, KLHL24, CCR7, FAM131A, LGALS4, SERINC5, DCUN1D4, BACH1, RPA3, ALDH1A2, CHRNA3, BCL10, TEAD1, CD55, MEX3D,
CARMIL1, CDC42SE1, TNF, FBXW7, MDM2, RAB5C, TFPI2, CIB1, LEPR, BBOF1, GULP1, SHCBP1, HOXA10, CTSG, BAG4, ARMCX3, SCEL, RUFY3, KPNA4, PPP2CA, PEG3, MAL, RNF128, COL2A1, POLR2D,
PDP1, DSC2, SH3GL3, CHPT1, AHR, AOPEP, SLC39A9, PNMA2, SC5D, BTG1, OPHN1, TGFB2, GRB14, SLIT2, ACSL4, BCL2A1, COL11A1, IQCK, DEFB1, DCT, IGF2BP3, ARL6IP1, BCL11B, NPY, ZNF226,
IFITM2, CCN3, CCL14, RAG1, RDX, POSTN, CD1A, NPTX2, MAP1LC3B, MACIR, EPS8, LAMA4, CTDSP2, MRPL44, SST, TKTL1, CEBPG, CDA, ARMCX2, RAB40B, VASP, ANPEP, TFF2, UBE2B, ZFP36L1

Decreased expression (250):
MAP7, RPS4Y1, PODXL, AQP3, CXCL12, JCHAIN, IDO1, KRT7, TXNDC9, FABP4, BAMBI, SELENOP, NDRG2, MS4A6A, SCGB2A1, EPCAM, KLRK1, SH3YL1, RAB25, CCL5, HBD, GZMA, MEIS1, QDPR, CLU,
RNASE1, FXYD3, CXCL11, ZNF589, RNASE6, CCNF, KDM5D, DACH1, PDGFRL, UCP2, ESR1, SPARCL1, VLDLR, PRDX2, GZMB, IFI27, KRT5, TCTA, CST7, EIF1AY, CACNA2D2, SELENBP1, LGR5, MUC16, GAS6,
CXCL9, RET, TBX2, MSLN, BHLHE41, CHGB, TFF3, BID, MS4A4A, TACSTD2, INSM1, AZGP1, HBB, ACSL5, FAM107A, BAG1, SCGB1D2, SERPINI1, C3, AMDHD2, SNCA, KRT8, CNPY3, AHSP, KANK1,
CCR2, DAXX, COL4A5, CDC20, CST1, S100A14, LOXL1, SDC1, WT1, ECPAS, BMP7, CXADR, HOMER3, COQ8A, KRT18, PDZD2, MNAT1, SFRP1, NEBL, LRIG1, TFF1, MYBL2, XCL1, TP53I3, PIP5K1B,
PUM3, ALAS2, IGF1, LTF, GRIA2, RSAD2, TLE5, CEP15, COL18A1, SEMA3C, CADM1, CYP2J2, MAP3K5, AQP1, PRF1, GALNT3, AQP5, TADA2A, OTULINL, LPCAT1, CD163, ESRP1, GZMK, SERPINB6, OBSL1,
RB1, KRT6B, KIF2C, ZBED1, CXCL14, PREB, CAMP, TLE2, SLC25A6, RARRES1, DHCR24, COL9A2, USP18, PDLIM1, TFDP1, NKG7, TRAF5, GPI, SFRP4, ELAPOR1, SMYD2, LYPD3, RBM34, PSMF1, ECM2,
HCRT, DST, AUTS2, HEXA, ELF5, SEPTIN4, DDOST, EPHB2, CLIC5, IL17RB, SCGB2A2, CYFIP2, GPM6A, SEMA4C, PLTP, PCSK1, ATP6V0E2, GPD1L, HERC6, SMARCA2, LSR, MSRB1, RBM38, ROCK2, SOX13,
DENND1B, LUM, NUP210, CENPX, KRT6A, HILPDA, ST14, SLC15A2, IL20RA, TRIB2, KHK, AMMECR1, PACSIN3, ENTPD6, GREM1, FASN, RAD23A, PYCARD, SDF2L1, P4HB, TSPAN13, PNN, AP1M2, INA, ACTN1,
IFIT1, FZD10, PTN, GNLY, GYPC, PILRB, NT5DC2, AKT1, CPE, NCF4, CTSW, CLDN7, ITGB1BP1, CST3, MED15, C1QA, NUPR1, PSAP, DHCR7, CDK18, HOOK2, ERMP1, PPP3CA, DAB2, EPHX1,
ARHGEF40, KRT23, MDK, NVL, ACADVL, ABL1, TCF7L1, SLC27A2, TENT5A, MBOAT2, CHN2, LDLRAP1, KLF1, CASP1, POP5, PRKCSH, CD320, SLC6A8, TMEM204, ANOS1, CRNKL1, TRIM29, MUC5B, CD8B, CUTA

Gene list: DPYSL2
dihydropyrimidinase-like 2. This gene encodes a member of the collapsin response mediator protein family. Collapsin response mediator proteins form homo- and hetero-tetramers and facilitate neuron guidance, growth and polarity. The encoded protein promotes microtubule assembly and is required for Sema3A-mediated growth cone collapse, and also plays a role in synaptic signaling through interactions with calcium channels. This gene has been implicated in multiple neurological disorders, and hyperphosphorylation of the encoded protein may play a key role in the development of Alzheimer's disease. Alternatively spliced transcript variants encoding multiple isoforms have been observed for this gene. [provided by RefSeq, Sep 2011] (NCBI Entrez Gene Database, 1808)
Link: https://ncbi.nlm.nih.gov/gene/1808
